Gene list: SA-96816
Species: Homo sapiens
Database: Enrichr library LINCS L1000 Chem Pert Consensus Sigs
Set type: genes differentially expressed after treatment with a drug or compound
Resource: https://maayanlab.cloud/sigcom-lincs/#/Download

Up-regulated or higher (247):
ABCA1, ABLIM1, ACO1, ACP6, ACSL1, ADA, ADGRA3, AEBP1, AGPAT2, AHCYL1, AHNAK, AKR7A3, ALDH1A1, ALDH1A3, ALDH8A1, AMIGO2, AQP9, ASCL1, ASRGL1, ATXN7L3B, AZGP1, BAD, BBOX1, BCAM, BECN1,
BHMT, BHMT2, BID, BIN1, BNC2, C3AR1, CA9, CADM1, CALB2, CAMKK2, CANX, CAV2, CD22, CDH3, CFI, CHODL, CILP, CLDN10, CLDN3, CNDP2, COL1A2, COL3A1, COL5A2, CPA3, CRABP2,
CRIP1, CRK, CST6, CTSL, CUX1, CXCL1, CYB561, CYB5R2, DCPH1, DDAH1, DDR1, DDR2, DEPTOR, DLK1, DMXL2, DOK5, DTX4, ECHDC2, ECPAS, EEF1D, EFR3A, EIF5A, ELAVL1, ENPEP, EPHA3,
EPS8L1, ESR1, FARP1, FBN2, FHL2, FLG, FNDC3B, FOXC1, FXYD6, GAL, GALNT3, GALNT6, GANAB, GAREM1, GATM, GFRA1, GLUL, GNPAT, GOLM1, GPR37, GPRC5B, GRAMD1C, GTPBP8, HACD3, HAL,
HNMT, HPN, HSDL2, IFIT1, IFNGR2, IGF1, IGFBP2, IGHMBP2, IL1B, IL1R1, IL36G, IQCK, ITGAV, KCNJ15, KCNJ16, KCNJ2, KLK10, KLK5, KLK6, KLK7, KLK8, KRT23, LGMN, LGR4, LOXL1,
LUM, MACF1, MCCC2, MEX3D, MFAP2, MKNK1, MPDU1, MRPS16, MRPS30, NDN, NDUFA8, NDUFV2, NINJ1, NINJ2, NOX4, NYNRIN, OSBPL1A, OXA1L, P2RX4, P4HB, PBX1, PBX3, PCLAF, PDE8A, PDZK1,
PLAAT3, PLAU, PLEKHA1, PLOD2, POSTN, PPIG, PSAP, PSAT1, PSTPIP2, PTAFR, PTP4A3, RAB20, RAB38, RAPGEF5, RARRES2, RASGRP1, RASSF2, RBBP8, RBM47, RCBTB2, RGCC, RGL1, RPA3, RPS4Y1, RPS6KA2,
RUFY1, SCD, SCNN1A, SCUBE2, SELENOP, SEMA3A, SERPINA3, SH3BGRL, SHMT1, SHTN1, SLC11A2, SLC2A10, SLC4A4, SMAD1, SMARCA1, SMARCD3, SMCO4, SNX7, SORBS2, SPARCL1, SPIN1, SPINK1, SPON1, SS18, STC2,
SULF1, SULT1C2, SUPT16H, SYK, SYNGR2, SYPL1, TACSTD2, TBC1D9, TCEA2, TFF3, THBS4, TIMP1, TJP1, TLR4, TMBIM6, TMED9, TMEM176A, TMEM176B, TMEM258, TMT1A, TNFAIP8, TNFSF10, TNIP1, TNS3, TREM1,
TSPAN1, TSPYL5, TTC39A, TYRP1, UGT2B28, VCAN, VNN1, VTCN1, VWA1, WASHC4, WBP1L, WDFY3, WWC2, WWTR1, YKT6, ZFC3H1, ZHX2, ZMAT3, ZNF117, ZNF22, ZNF277, ZNF586

Down-regulated or lower (247):
TAP2, OLFM4, PLA2G15, CSNK1E, RNF11, UBE3C, ID1, DNAJC6, SCG3, DUSP5, SCO2, REEP1, ECM2, ACSL5, ZYX, PROM1, SERPINE2, HDAC9, PIR, UFM1, ENGASE, NR4A1, JCHAIN, CXCL14, L1CAM,
TIMM22, INSM1, FEZ1, SRGN, JPT1, TOB1, KRT14, PCK1, TMC5, SLC26A3, AP3B2, BLVRB, SNAI2, USP22, APOB, SLC30A1, PODXL, FABP1, CD4, CYCS, LYZ, NEK2, MMP7, TBXA2R, AQP3,
MICAL1, ATMIN, CD36, ENO2, ATG3, AHSP, S100A9, PLCB4, SLC12A2, SRPX, RUNX3, FABP4, ADAMTS1, TCIM, SOCS2, CDH17, DPEP3, ADCY1, APOD, PLXNC1, IL13RA2, ODC1, SH3BGRL3, CFD, CDC20,
CXCL13, PRDX4, SFN, CCNB1, NEDD9, PCSK1, TGFBR3, ADH1B, TMEM255A, IRF8, ZNF331, AREG, PCP4, KCNN4, SLC25A5, MAN2B1, LYPLA1, CD8A, CXADR, PCDH8, CHGB, DPM3, SLC6A15, TSPAN13, HBD,
SCML1, ITGA8, FCGBP, KIT, MS4A4A, GPX2, BRD4, GLIPR1, PERP, JMJD6, ADM, PDLIM2, ECM1, ATP6AP2, GTPBP1, CLCA2, SLC19A2, XPNPEP1, UBE3B, DACH1, KRT5, PHLDA1, DSP, MAN2B2, LCP1,
G6PD, SOX9, PCOLCE2, LDOC1, S100A8, NCALD, CD200, DUSP7, MAGEA6, CCL5, TGFB1, SCPEP1, MN1, ANGPT1, UTP14A, CD55, PLCB1, SCN3A, ETV5, CYP4B1, AHR, CST1, MINK1, BTN3A2, GEM,
MUC4, DNASE1L1, ADARB1, PSMB9, MUC5B, SLC6A14, ITGAL, PPOX, SCG5, BACE2, SLC5A6, GREM1, TSPAN7, PPP1R15A, TOX3, DLC1, MAF, MAGEA1, HMOX1, ITGA6, TBC1D4, ATP1B3, FECH, ZEB2, YBX1,
DPYSL2, CD320, OPN3, SIK1, BTN3A3, UAP1, XPO7, RTN1, PRSS3, KPNA2, TMEM164, ABHD4, CD40, FHL1, S100P, AGTR1, KRT81, KCTD5, PPL, CEACAM7, SP2, CTPS1, PNMA1, PHLDA2, NR4A2,
GNAS, RGS1, DMBT1, TIMP4, SMC1A, PIP, FABP5, CRISP3, STN1, STC1, RPP40, ADGRG2, CDK5R1, PDZRN4, TGFBI, ACP5, LY75, PIP5K1B, CSRP1, MLF1, CEACAM6, CSTA, PSMB8, LAPTM4B, TAP1,
WFS1, SLC20A1, CD69, CLGN, RNF43, LY6E, FGF9, MAGEA3, CLEC3B, ADIRF, DNAJC12, STK17A, PLXND1, KRT13, DRAP1, IFT27, IL2RG, HEXB, GIMAP6, FXYD5, LAP3, PTGER4
